Gene list: CPC006 VCAP 6H-ku 0060648 trihydrochloride-10.0
Species: Homo sapiens
Database: Enrichr library LINCS L1000 Chem Pert
Set type: genes differentially expressed after treatment with a drug or compound
Resource: https://clue.io/

Up-regulated or higher (240):
SZRD1, RAB3GAP2, CACNG5, XK, CNKSR1, GYPA, IGFBP1, CDC14B, AKR1C3, C2orf72, ACBD3, PATJ, LETM1, SLC19A4P, APOE, GSC2, BAP1, GTF2H3, AIPL1, LEPR, HSPA1L, AMDHD2, ARID5B, DYRK2, BEST2,
NFKBIA, SYK, HLA-DRA, AGGF1, INKA2, CRISP1, AOX1, KCNK1, EI24, COPZ2, WSB1, NPM1, DCPH1, MTHFD2, ELF5, DNAJC9, FAM182B, SIRT3, DST, ODR4, ENSA, APMAP, CALD1, DDX28, GHR,
HOMER2, INPP5D, AFM, GFPT2, NFIB, AKAP7, GOLGA1, HTR5A, BTD, CHRDL1, CLPX, TBC1D9B, NOTCH1, IKBKB, FLT1, IFNGR1, MRM1, TAF4, ZNF586, ITPR1, ITCH, CSF3R, CAPN9, APPBP2, RAD50,
CTSB, ITGA2B, CASQ2, ZC3H7B, NEU2, PRCP, PRG4, SYTL2, DUSP5, CRH, FGF8, PSMA2, KDM4A, CCR1, LIMCH1, CLTA, CLCN7, C2CD2L, CELF3, EP400, DYSF, TAX1BP1, NPHP4, GJB3, GGA2,
CEP170, CNTNAP2, MIA, CYP2A7, C9orf40, H2BC4, PNP, SPAG7, EEF1D, CDK2, ATAD2, CEP104, PKP3, FERMT2, HNF4G, C1QA, APBB1, SQSTM1, DNAH6, ITIH4, EPS8L1, BTN3A3, PDIA6, HBS1L, SPP1,
FLNA, BATF, CEP68, DUSP22, MIA2, NPTN, HIGD2A, CALCRL, ACAA2, DSG2, DNAJC22, FRMD4A, IMPG1, PRDX3, CFH, ZWILCH, APOF, CLEC4A, ARHGAP28, TLCD3A, STX1A, ATXN2L, ABL1, AK2, TAF1A,
AHI1, C5, CFAP45, GNAI3, COPS7B, LOC145678, CCDC59, ADCYAP1, CAPN10, CTBP1, ZWINT, COPZ1, TCP10L3, C1orf116, CRADD, DNMT3L, SMYD3, ALAD, CALM3, CXCR6, CIZ1, C1QB, DLGAP1, CALU, HLA-DMA,
GTF2E2, LAP3, ADH5, CA12, AHCYL2, CHMP6, KIF15, CBFA2T2, DLGAP4, COL1A1, ETV2, ANKRA2, ARHGAP11A, CLU, AKR1C2, CACNA1D, GNA11, STUM, ALAS1, RASA1, DICER1, FOXC2, BAX, ANK1, ABI2,
DCLK1, TMEM230, ACAD8, FGA, GCLC, DPM2, NRF1, EIF2B3, LINC01565, MTF2, CACYBP, PTPRF, PRKCQ, ESR1, ENPP1, CDS2, IGFBP2, AURKA, WASHC3, P4HTM, ALG12, CCR9, CXCL11, CCND2, GNB5,
TRAP1, SORBS3, NAXD, TCP11L1, FBXL12, COPS8, HIGD1B, C11orf71, FAM174C, PLPBP, AASS, BCL7C, RSU1, ARID1A, RASL12

Down-regulated or lower (176):
ADGRB3, AMH, CAPZB, B3GALT1, HMG20B, ARPC5, HNRNPH2, DGKA, PCM1, PLEKHH3, GART, HRC, DMAC2L, IL21R, RAB3GAP1, ESS2, FKBP4, ACTN4, ATP5MG, DHX29, DEDD, CDK5RAP3, CARD10, NUP133, GGA1,
AURKA, GINS1, DRC4, H2BC9, PAICS, FBN1, APEH, ACSBG1, GPR161, EPO, EIF2B1, BLK, EPRS1, DDX6, CFLAR, GFER, AP3D1, FLNB, C10orf88, ALDH6A1, FOLR1, EHBP1, CEACAM1, CALM1, LRP10,
ZMYM2, GABPB1, AMIGO2, LPGAT1, ACOT7, HLA-DRA, APOC2, AGFG2, VIPAS39, APC2, CISD1, TMEM242, EIF3M, BABAM2, CTNND1, ACHE, FBN2, NSD2, JADE2, ARHGAP25, AKR1C1, EED, SLF2, RPAP1, PUM2,
USP14, CBS, GAA, ARL3, DOK2, GNAL, CASP3, EVA1B, DAXX, BNC2, COPB2, HNRNPH3, MAPK13, ERAP2, AKAP13, ELK4, PRR15L, METTL4, GABRE, CNDP2, BMAL1, MTCL1, ALX4, CLPTM1, HFE,
FPGT, ANXA2P3, CLIC3, KCND3, BBIP1, MRPL19, SLC3A2, GMIP, TSPAN4, CROCC, ABHD2, ADD3, VPS72, CDV3, CABIN1, AMMECR1, DDT, DNAJC4, EFCAB14, HILPDA, CDK6, CCNF, FABP7, GBP1, CASP10,
FOXG1, CLINT1, NPC1, ALDOA, GIP, ACSL5, TOP2A, CCNT2, RFX5, EDA, PDE4DIP, EXTL3, DSP, GDI2, ADCY2, GRIN1, OPLAH, NOC2L, DPP6, PROS1, NR5A2, ABCE1, FBXO9, CALY, JMJD6,
BLOC1S1, MYL9, NRAS, TASP1, ATP6V1D, SMNDC1, BTC, TPD52L2, FGFR2, ARF1, PRB1, NOS2, MACF1, COMT, DDX49, FBLN2, NIPSNAP2, VAT1, UBE3C, TRAPPC6A, SESN1, SNTB2, LIPA, MCFD2, TFDP1,
HS3ST1
